Gene set: PSIP1_Deficiency_GDS2883_633_human_T-cell line
Species: Homo sapiens
Database: Harmonizome dataset GEO Signatures of Differentially Expressed Genes for Gene Perturbations
Study: GDS2883
Link: http://www.ncbi.nlm.nih.gov/geo/query/acc.cgi?acc=GDS2883
Set type: gene perturbation
Association: gene-gene associations by differential expression of gene A following perturbation of gene B
Measurement: gene expression by microarray

Increased expression (249):
ABCB4, ABCG5, ABHD6, ADAMTS14, ADH7, AGMAT, ALDH2, ALG10, ANKRD49, ANO3, ANOS1, ANTXR1, ARHGAP39, ARLN, ASB13, ASS1, AVPR2, BACH1, BBOX1, BCDIN3D-AS1, BET1, BLOC1S1, BRDT, C1QC, CACNA2D2,
CAPN8, CARNMT1-AS1, CASC6, CATSPER1, CBR1, CCDC54, CCNQ, CCR9, CD302, CD93, CENPN, CHL1-AS1, CHRNA1, CLDN10-AS1, CNGA4, COL23A1, COL6A6, CORO2A, CRELD2, CTCFL, CTPS2, CTTNBP2, CUBN, CXCR2, CYLD,
CYRIA, DAPK1-IT1, DDX31, DHRS7C, DLK1, DMRTA2, DNAJC8, DRAXIN, DUSP21, DYDC1, EDF1, EFNA1, ENHO, EOGT, FAM186B, FAM20A, FAM3A, FLJ36840, FMO9P, FXYD7, GAP43, GDAP1L1, GPC5, GZF1, HARS2,
HBBP1, HORMAD1, HOTAIR, HOXA2, IFNA8, INHBB, ITIH2, JAG1, KCNJ6, KIRREL3-AS2, KLHL1, KLHL3, KRT5, LINC00328, LINC00474, LINC01098, LINC01104, LINC01241, LINC01255, LINC02249, LOC100128727, LOC100130428, LOC100996342, LOC101926996, LOC101927081,
LOC101927438, LOC101927460, LOC101927523, LOC101928335, LOC101928446, LOC101929076, LOC101929084, LOC101929172, LOC101929454, LOC154872, LOC285181, LOC375196, LOC442028, LOC728073, LOC81691, LRIG1, LRRC59, LSM10, MAGEL2, MARK3, MC3R, MED24, MGAT2, MGC34796, MICALL2,
MMP1, MMP25, MOXD1, MPHOSPH10, MPP3, MRPS18A, MS4A12, MXD3, MYO1D, NARF, NAT8, NBN, NCBP2, NCKAP1L, NEBL, NIPA1, NKX2-2, NOBOX, NPHP1, NPHP3, NTF4, NXPH1, OIT3, OR3A1, OR7C1,
OR8D2, P2RY10, PACRG-AS1, PAN2, PAX6, PDZD4, PEF1, PEX11B, PHYH, PLEK2, PLIN3, POGLUT3, POLR2D, POLR2M, POU4F3, PRAC1, PSPC1, PVRIG, PWWP3B, PXDNL, RAP1GAP, RAPGEF4-AS1, RCVRN, RFFL, RNF145,
RP1, RPL13A, RPL23A, RPL5, RWDD2A, SCUBE2, SDHAF2, SELENOM, SELENOT, SELP, SEMA3E, SERINC5, SERTAD2, SESTD1, SGSH, SH3GL1P1, SIRPB2, SIX6, SKIC2, SLC16A4, SLC24A5, SLC25A2, SMAD1-AS2, SMARCA5, SMTNL2,
SNORA17B, SOS1-IT1, SPACA1, SPIC, SPOCK1, SPTA1, SQOR, STAP2, STK32B, STS, SUMF2, TGM6, THADA, THOC2, TMEM121B, TMEM182, TMIE, TMOD4, TMPO, TMSB10, TMSB15B, TOE1, TP53TG5, TPO, TRAF3,
TRIML2, TRMT1, TRPM2-AS, TSPAN8, TTC23, TTTY2, UCA1, UGDH, UTP14C, VAMP4, VPS13A, WBP2NL, WNT7A, XRCC6, ZMYND11, ZNF223, ZNF385C, ZNF420, ZNF497, ZNF564, ZNF614, ZNF784, ZNF876P, ZNF91

Decreased expression (229):
MTURN, EMX2, SLC16A9, CDH12, ELOVL4, RNF146, CNOT9, APP, SH3GL2, HLA-DPB2, RPS8, NYAP2, ZNF165, CCNF, CNTRL, PP13439, GTF2A1L, SLC17A7, INIP, C4BPB, ADARB2-AS1, LOC157273, PNMA8A, LOC100131053, IGSF11-AS1,
ANKRD50, TMSB15A, UBR5, SLC26A6, CDH13, EYS, RHOBTB1, N4BP2L2, UBA5, GOT1L1, IL10RB-DT, HPGD, FOXQ1, KIAA1210, LOC100507487, ATP6V1G1, LOC100505878, LOC727944, MAGEA3, FGF13, KDR, NAALADL2, CLN3, TMEM17, RPUSD4,
SCGB1D1, TRAPPC6B, DHX15, BMS1P20, LINC01087, MLLT11, SGTA, CD3D, RHBDF1, XIAP, MTTP, GFOD1, GAS2, ZBTB11, GPR183, KIR2DS1, SLC51B, GMFG, GSTM2, LTN1, KIR2DL5A, LOC253573, KIR3DL1, MIP, FCGR3B,
EIF1AY, CIROZ, ARGLU1-DT, KIR2DS5, ASB17, KIR2DS2, HTT, F11R, KL, SNAPC3, TBC1D17, LOC100132884, KMT5B, DIS3, TAF1D, BCORP1, TSEN34, GUCY1A1, SMG1P5, CYP51A1, ZNF295-AS1, CTHRC1, MIR21, HACD4, PP2D1,
MARCHF3, KDM5D, CCDC22, PCDH19, SAMD13, PRO0471, MAGEA1, DAB2, AMELY, ANKRD11, LOC101928622, LIG3, TAFA2, KRT20, GXYLT1, SUPT20H, RNF149, PRO1596, LINC00619, ACIN1, DDX18, MAGOH, PLVAP, CANX, SEMG2,
KPNA3, PTPRCAP, ITGA2, EEF1B2, CLYBL-AS2, LOC646934, LOC101060019, PRDM13, CD40LG, MAGEA6, SERINC3, SNX13, PRKRIP1, GMNN, ATP6V1D, HMGN2P46, RBM3, WDR43, KRT13, MAGEA4, C9, SYK, TM6SF2, LCTL, CHCHD6,
ZNF329, TIE1, LOC100507201, ASTN1, CARMN, RRP9, PNRC2, TEAD4, LRRC57, CNN3, TUFT1, LOC441025, SEC61G, LRP1B, NUDT19, VPS26B, HTR2B, RPS2, WIF1, GTSF1, ANKRD40CL, LOC101928211, GIMAP6, MYO10, MAPRE1,
RAB11FIP3, KIR3DS1, RAI14, ATP5MC3, SPATA41, TEX36, BCHE, EIF3K, EPHA3, LOC389831, ZNF580, FOXR2, RAD17, GLB1L3, GUCY2C, GPR88, PLS3, TPRG1L, CDC37L1, MORC4, HYI-AS1, TBC1D13, TECRL, CNOT2, SOBP,
TRIM58, RRS1, FREM3, H1-5, NDP, GPD2, B4GALT2, JMJD4, NR2C1, SLC12A2, KCNK2, SMIM13, MTG2, KIR3DL3, TASP1, KIR2DL2, FXR2, BMP7, WDHD1, SLC38A12, GNB4, BCLAF1, ANXA4, POLR1E, RSL24D1,
RGS18, PHYHIP, SMARCA1, NETO1
